Gene set: CPC006 VCAP 6H-curcubitacin i-10.0
Species: Homo sapiens
Database: Enrichr library LINCS L1000 Chem Pert
Set type: genes differentially expressed after treatment with a drug or compound
Resource: https://clue.io/

Up-regulated or higher (236):
AASS, ABCD3, ABR, ACTB, ACTG1, ACTL7A, ADAM10, ADARB1, ADCY2, ADD3, ADH5, AGXT, AICDA, ALDOB, AMDHD2, AMT, AMZ2, ANKRD12, ANP32A, AP3S2, APEH, APOE, APPBP2, ARHGAP12, ARHGEF18,
ARID1A, ARID5A, ARL4A, ARL4D, ASB8, ASMT, ASRGL1, ATAD2, ATP5MJ, ATP8A1, ATXN10, AVEN, B9D2, BAG4, BBS9, BCL2L14, BCLAF1, BCR, BICC1, BNC2, BOP1, BTBD2, C11ORF48, C11orf71, C2CD5,
C2orf68, C2orf72, C5, CA14, CACNA1F, CACNG4, CACNG5, CACTIN, CALM3, CAMKMT, CAPN10, CAPRIN1, CAT, CAV1, CBLL1, CCDC59, CCL25, CD40, CD6, CD81, CDC14A, CDC25B, CDH15, CDH3, CDHR1,
CDKN2D, CEP104, CEP72, CEP76, CEP97, CHD7, CHD8, CHIT1, CHRNA4, CHRNA9, CLEC11A, CLN3, CNPY4, COL4A3, COL8A2, COPS3, COX7A2, COX7B, CPA4, CPD, CPED1, CRY2, CSN3, CTF1, CYLD,
CYP2J2, CYP2W1, DBH, DCAF10, DCUN1D4, DDX4, DICER1, DNAH3, DNAH9, DNAJC6, DPP3, DYNC2LI1, EDA2R, EEF1D, EIF1B, EIF5B, ELAVL2, ELOC, ENC1, EOLA1, EP300, EPOR, ERLIN1, ESR1, FAM168B,
FANCL, FBXO9, FERRY3, FN1, FOXC2, GAA, GABRB3, GATA3, GJB3, GLP2R, GORASP2, GOSR1, GREM2, GRID2, GTF2E2, GTSE1, GULP1, HAUS5, HBB, HEMK1, HLA-DQB1, HNF4A, HNF4G, HNRNPA3, HOMER2,
HOXB8, HRC, HSD17B11, HSP90B1, HSPH1, ICAM3, IFNA14, INVS, ISYNA1, ITGB3, JUN, KLF15, KLHL21, KNL1, LAMP5, LAP3, LILRB3, LYRM1, MAIP1, MAPKBP1, MELK, MNAT1, MVB12B, NFATC4, NOX4,
NPEPL1, OGFOD2, PAIP1, PAX4, PHGDH, PIGB, PKIG, PLCE1, PLXDC1, PLXNA1, PPARG, PPFIBP2, PPP1CC, PPP1R14B, PPP2R5B, PRCP, PRKCI, PTBP2, PTGDR, PTK2B, PTPN21, PTPN22, RBM15B, RFPL2, RFX1,
RITA1, RRP8, SCYL3, SIKE1, SIRT3, SKIC2, SLC25A13, SLC27A3, SLC30A10, SLC38A7, SLC3A2, SMYD3, SNCA, SOX11, SPINK2, SQOR, ST8SIA3, STXBP1, STXBP2, SYK, SYNGR3, TCERG1, TLCD3A, TLE3, TMEM258,
TMEM97, TNK2, TP53, TRIM13, TWF2, UNC93B1, VWA7, XK, ZC3H7B, ZNF586, ZNF862

Down-regulated or lower (87):
ADGRA2 AGGF1 AGPAT1 AKAP1 AKTIP ALDH1A1 AMH ANO10 ARHGAP19 ARL1 ASGR1 ATP6V0A2 AUP1 B2M BBS7 BCL6 BCL7A BICD2 CCPG1 CD24 CD320 CD84 CDH2 CDK19 CHRD
CHST3 CIB2 CLINT1 CLUL1 CMA1 CMPK1 CNGA1 CNOT4 CNOT8 COBLL1 COPB2 CPNE3 CPOX CREBL2 CROCCP3 CYP3A4 DCLK2 DECR2 DEPDC5 DIO1 DLGAP1 DNASE2 DOC2B DPP6 DZIP1
EED EFHC1 ELF1 ETF1 EXOSC2 FAM131B FAM135A FAM149A FHL2 FKBP4 FKBP5 GABRE GABRQ GNAS GOLPH3 GPR135 H2AC6 HIF1AN HIF3A HTR5A ITFG1 LPGAT1 LRRC14 MEAK7 MRPL19
MTCL1 MTERF3 NRCAM PLXND1 PNMA2 SESN1 SMNDC1 TBX10 TIMCC TIMM9 TUBB6 ZNF10
